Silenced gene: JRK
Species: Homo sapiens
Database: CM4AI KOLF21J CRISPRi Gene Perturbation Atlas, Harmonizome

Up-regulated genes (243):
ADAM12, KCNF1, SMPD3, LARP7, LYVE1, ALPG, TMEM248, WFDC10A, MST1R, GNG13, LIX1, SEPTIN12, CFAP299, MIF, POU2AF1, ABCG5, PDE6C, FAM167B, PALMD, ACKR5, CYP4A22, GPT, OR9Q1, LOC124902436, FGL1,
HSP90AB1, C5orf58, GLOD4, OSCAR, SPDYE16, ERN2, TMC8, ZNF99, ANKRD55, SCAI, SMCHD1, NODAL, PIK3CG, CALHM3, RHOJ, MYH4, RASGRF1, DEPP1, CCR9, SLC37A2, ARHGAP24, CLNK, DUSP8, EML6, SCO1,
DAW1, LOC122526780, TEX12, FAM216B, CCNA1, NOD2, ERVV-2, PCDHGA9, BMP3, C1orf105, SUN3, TYROBP, CNGB1, GPR85, STYXL2, FAM131C, PGAP3, KLHL42, PNPLA1, ACSL5, NDRG1, COX8C, SPMAP2L, GABRR2, LPA,
TBC1D10C, GPHRB, EIF3F, AP2A2, APOD, CNTN6, DIO1, NAA11, GSG1, HAL, C17orf107, MEIS1, BOLL, EXTL1, WFIKKN2, FOXA2, LEP, FUT6, SERINC4, DSG4, OR2T8, OCIAD2, C7, REP15, VCX,
SPON2, KBTBD13, IL5RA, CCN5, GPRC5A, EFNB3, CYLC1, SLC44A1, TMEM100, ANP32E, CHRM4, CHRNA1, PIGW, SEM1, GRIN1, ARL13A, CYP1A1, DNAJC5, MILR1, RGS11, TTR, ACTL10, TMPRSS6, PRAP1, XCL1,
PRICKLE1, WNT3A, SLC47A2, MYO1A, PANK4, NPPC, HNRNPH1, JAM2, GUCY2F, WDR26, PLVAP, NIPSNAP2, RAB5B, EHF, ZNF471, ABHD15, MYO7A, EMILIN1, SPACA6, ACP6, SPATA31H1, ARHGEF16, OR2A14, ST8SIA2, OR2A5,
CARD18, MECOM, GGT6, TRIM50, ROPN1, CAPN11, TOR3A, SULT1B1, RSPH10B, DDX43, LZTS2, IKZF3, SERTM2, TMSB10, SLC6A17, MSX1, CAMSAP2, MMP20, ZBP1, GOLGA8H, SHE, RUMY3, HEATR9, MAPRE2, NKX6-2,
MT1M, RAG1, PHOX2A, DKK2, ZNF277, MYH7B, SPINK9, FBXO17, TNFRSF21, MORC1, HLA-G, ARMC12, CALCA, COMMD6, CD68, COPS9, ITGBL1, TUBGCP4, NRGN, SH2D4B, TMEM213, RPS17, TMEM14A, ZFHX4, CXCL13,
GALNT15, SIAH3, EOMES, POU4F1, TMEM88, MYMK, TFF2, RPS27, ASCL2, LGALS7B, CDK20, ANXA13, VSIG10L2, PRSS27, CDKN2A, RHCG, MOGAT3, DNAAF6, SCNN1D, CADM3, GPER1, CD69, GPSM1, SLC26A7, AP1M2,
APOBEC3G, NPPA, MMP19, CLDN5, CD3G, GMNC, SSTR5, SLC5A1, RPA4, BTNL2, GBX2, PCDHGB4, CELF6, ZNF835, VSIR, ANO9, H3C14, ARL15
